Gene set: TCF4
Species: Homo sapiens
Database: Harmonizome dataset CM4AI KOLF21J CRISPRi Gene Perturbation Atlas
Description: transcription factor 4. This gene encodes transcription factor 4, a basic helix-loop-helix transcription factor. The encoded protein recognizes an Ephrussi-box ('E-box') binding site ('CANNTG') - a motif first identified in immunoglobulin enhancers. This gene is broadly expressed, and may play an important role in nervous system development. Defects in this gene are a cause of Pitt-Hopkins syndrome. Multiple alternatively spliced transcript variants that encode different proteins have been described. [provided by RefSeq, Aug 2011] (NCBI Entrez Gene Database, 6925)
Set type: gene perturbation
Association: gene-gene perturbation associations by differential expression of gene A following perturbation of gene B
Measurement: gene expression by RNA-seq

Increased expression (247):
IL11, UBXN10, SERPINE1, RPL3L, ALX3, LYVE1, PPEF1, OTUD6A, CD70, FGR, PRRT1, CFAP47, DRD4, DNAH8, GJD3, CFAP65, CDH17, CDH26, NOTCH2NLB, ACOT12, SLC17A6, ADRA2A, OCM, LMX1A, LOC124905976,
DAND5, BTC, PCDHB4, DNAJC5B, TNFRSF13B, APLN, HBA1, PDE6A, RRAD, HTR6, PCDHB8, SLC35G5, PTX3, TOMM20L, PGBDF, ZEB2, CYP2E1, TM4SF20, KCNJ8, NUDT18, GYS2, GMNC, SPINK13, CRYGC, HLA-DRB5,
B3GNT3, GCSAML, RASSF6, LGALS9, ANKK1, F2, F7, FAM90A1, CD300A, SCNN1G, GIMAP4, GRIN2C, ADGB, GCKR, NOTUM, OCSTAMP, ITGB1BP2, MYBPHL, CYP26C1, GBP4, YPEL4, ROPN1B, MYH7, C1QTNF9B, BDKRB2,
FCMR, IMPG1, SOAT2, IL16, ALDOB, IRAG2, LOC124900192, COXFA4L3, LOC124903233, ACP7, FYB2, TEX13C, PPDPFL, SPEM2, MATCAP2, GMCL2, NPIPB7, LRRC71, ABHD15, ACTL8, SPDYE6, SMIM38, FPR1, SLC22A14, SYCP2,
P2RY2, TSSK6, FER1L6, HLF, MTNR1B, ITK, SAA1, C7orf57, ATP2B3, OPCML, PRR19, CFAP45, ARHGEF38, MIP, LIX1, THPO, ENPP6, SLC10A5, CYP2C19, ONECUT3, KRT15, DES, PCDHGB1, ACOX2, LRRC43,
DLX3, PLD6, CSPG4, SCGB1A1, NTSR1, MT1M, CMPK2, PLGLB1, C2orf66, FZD1, CTRB1, IGLL1, NT5C1B, SMKR1, GPR12, THTPA, PCDHGA7, APBB1IP, KISS1, TG, KLK15, FBXO47, RHBDL1, ZNF843, COX6A2,
SERINC4, KAZALD1, KCNS1, CLEC9A, C11orf97, TSLP, DPRX, CRYBB2, ANKRD53, ANKRD55, KLK6, RGS8, PHOX2A, EBI3, WFDC13, CD22, LGALS14, CORIN, PITX3, LKAAEAR1, SFTA2, SMPD1, PRSS21, GJC2, ALDH8A1,
LHX1, EMCN, CAMK1G, CCDC87, TPRX1, MB, IRX5, ZC3H11B, CYP3A43, TMEM45B, GPR150, SNTN, SERPINB3, TRPM5, SLX1A, FOXP3, CASQ2, ASCL3, FLRT3, SHISA3, POPDC2, FKBP1C, LAMP5, FBXO43, LRRN3,
NICN1, MSANTD1, TAS2R20, SSBP3, MPV17L2, ZNF630, ZNF638, BMAL2, SOX11, ADGRD1, IHO1, GLIS3, CAMK1D, DDX46, TMEM132B, LPCAT2, TGM2, ANGPTL2, PATZ1, SERHL2, PKM, MAP3K14, ERV3-1-ZNF117, PLCD4, FKBP5,
CENPT, RAB30, TTPAL, CDH6, GALNTL6, TLR3, MARCHF9, USP20, STEAP2, NF2, FHL1, PIGV, ST8SIA5, CELF1, SPTLC2, DHRSX, ATP2B4, TDRD3, APOA1, MOAP1, CCPG1, E2F7

Decreased expression (127):
- EPSTI1 (epithelial stromal interaction 1)
- RBM46 (RNA binding motif protein 46)
- HSD17B3 (hydroxysteroid 17-beta dehydrogenase 3)
- COMMD3 (COMM domain containing 3)
- LRATD1 (LRAT domain containing 1)
- CD164L2 (CD164 molecule like 2)
- CRTAC1 (cartilage acidic protein 1)
- GP1BA (glycoprotein Ib platelet subunit alpha)
- ZBED6 (zinc finger BED-type containing 6)
- RERGL (RERG like)
- P2RY8 (P2Y receptor family member 8)
- KANK4 (KN motif and ankyrin repeat domains 4)
- FPR3 (formyl peptide receptor 3)
- FOXP2 (forkhead box P2)
- SFXN3 (sideroflexin 3)
- HIC1 (HIC ZBTB transcriptional repressor 1)
- NXPH3 (neurexophilin 3)
- RGPD1 (RANBP2 like and GRIP domain containing 1)
- MYO16 (myosin XVI)
- TMEM79 (transmembrane protein 79)
- SFTPB (surfactant protein B)
- TRIM72 (tripartite motif containing 72)
- PANO1 (proapoptotic nucleolar protein 1)
- CNTN2 (contactin 2)
- WAS (WASP actin nucleation promoting factor)
- TCF4 (transcription factor 4)
- MITF (melanocyte inducing transcription factor)
- RAPGEFL1 (Rap guanine nucleotide exchange factor like 1)
- IFIT1 (interferon induced protein with tetratricopeptide repeats 1)
- CEBPA (CCAAT enhancer binding protein alpha)
- OR56A1 (olfactory receptor family 56 subfamily A member 1)
- TMEM139 (transmembrane protein 139)
- SFRP5 (secreted frizzled related protein 5)
- TEX12 (testis expressed 12)
- PFN4 (profilin family member 4)
- MESP1 (mesoderm posterior bHLH transcription factor 1)
- CDKL4 (cyclin dependent kinase like 4)
- ZNF440 (zinc finger protein 440)
- RASD1 (ras related dexamethasone induced 1)
- CIMAP1D (CIMAP1 family member D)
- LIPT2-AS1 (LIPT2 antisense RNA 1)
- ULBP3 (UL16 binding protein 3)
- PCDHGA5 (protocadherin gamma subfamily A, 5)
- NR1D1 (nuclear receptor subfamily 1 group D member 1)
- FAM222A (family with sequence similarity 222 member A)
- LGALS7B (galectin 7B)
- VWA2 (von Willebrand factor A domain containing 2)
- TMEM150C (transmembrane protein 150C)
- MLLT10 (MLLT10 histone lysine methyltransferase DOT1L cofactor)
- KLF11 (KLF transcription factor 11)
- EXOSC4 (exosome component 4)
- ZNF317 (zinc finger protein 317)
- SANBR (SANT and BTB domain regulator of CSR)
- THAP3 (THAP domain containing 3)
- ATXN7L2 (ataxin 7 like 2)
- UNC119B (unc-119 lipid binding chaperone B)
- CD99 (CD99 molecule (Xg blood group))
- GFM1 (G elongation factor mitochondrial 1)
- THEMIS2 (thymocyte selection associated family member 2)
- HHAT (hedgehog acyltransferase)
- SMIM19 (small integral membrane protein 19)
- FEZF1 (FEZ family zinc finger 1)
- CCDC12 (coiled-coil domain containing 12)
- CCT7 (chaperonin containing TCP1 subunit 7)
- IQCB1 (IQ motif containing B1)
- POLR3G (RNA polymerase III subunit G)
- GTPBP4 (GTP binding protein 4)
- ZNF674 (zinc finger protein 674)
- SAMD10 (sterile alpha motif domain containing 10)
- SCIMP (SLP adaptor and CSK interacting membrane protein)
- ASB16 (ankyrin repeat and SOCS box containing 16)
- KIF5C (kinesin family member 5C)
- INPP5J (inositol polyphosphate-5-phosphatase J)
- GAS1 (growth arrest specific 1)
- NOXA1 (NADPH oxidase activator 1)
- RWDD2B (RWD domain containing 2B)
- EEF1B2 (eukaryotic translation elongation factor 1 beta 2)
- TRMT10B (tRNA methyltransferase 10B)
- IFT88 (intraflagellar transport 88)
- ZNF425 (zinc finger protein 425)
- MAP6D1 (MAP6 domain containing 1)
- ACSL1 (acyl-CoA synthetase long chain family member 1)
- NHP2 (NHP2 ribonucleoprotein)
- NUDCD3 (NudC domain containing 3)
- ACOXL (acyl-CoA oxidase like)
- KIFC2 (kinesin family member C2)
- SKAP2 (src kinase associated phosphoprotein 2)
- TTC38 (tetratricopeptide repeat domain 38)
- RAB4A (RAB4A, member RAS oncogene family)
- OST4 (oligosaccharyltransferase complex subunit 4, non-catalytic)
- CRAMP1 (cramped chromatin regulator 1)
- POLK (DNA polymerase kappa)
- ACHE (acetylcholinesterase (Yt blood group))
- GEM (GTP binding protein overexpressed in skeletal muscle)
- SEPTIN5 (septin 5)
- USP15 (ubiquitin specific peptidase 15)
- MSR1 (macrophage scavenger receptor 1)
- UPP2 (uridine phosphorylase 2)
- HDAC4 (histone deacetylase 4)
- ANAPC11 (anaphase promoting complex subunit 11)
- ANKRD52 (ankyrin repeat domain 52)
- GRHL2 (grainyhead like transcription factor 2)
- SMOC2 (SPARC related modular calcium binding 2)
- GTF2H5 (general transcription factor IIH subunit 5)
- TOR1AIP2 (torsin 1A interacting protein 2)
- PALB2 (partner and localizer of BRCA2)
- NEK5 (NIMA related kinase 5)
- LGALS3 (galectin 3)
- ZNF823 (zinc finger protein 823)
- C1orf35 (chromosome 1 open reading frame 35)
- ATAD5 (ATPase family AAA domain containing 5)
- HERC2 (HECT and RLD domain containing E3 ubiquitin protein ligase 2)
- PHF21B (PHD finger protein 21B)
- SH2B2 (SH2B adaptor protein 2)
- PPP2R2D (protein phosphatase 2 regulatory subunit Bdelta)
- DBR1 (debranching RNA lariats 1)
- IL6ST-DT (IL6ST divergent transcript)
- RUNDC3B (RUN domain containing 3B)
- PHB2 (prohibitin 2)
- ECRG4 (ECRG4 augurin precursor)
- ASS1 (argininosuccinate synthase 1)
- UBTD1 (ubiquitin domain containing 1)
- ZNF34 (zinc finger protein 34)
- SMU1 (SMU1 DNA replication regulator and spliceosomal factor)
- PTCD2 (pentatricopeptide repeat domain 2)
- AKAP8 (A-kinase anchoring protein 8)
- PAPOLA (poly(A) polymerase alpha)
